Danoprevir
Homo sapiens, Enrichr library LINCS L1000 Chem Pert Consensus Sigs

Set type: genes differentially expressed after treatment with a drug or compound
Resource: https://maayanlab.cloud/sigcom-lincs/#/Download

Up-regulated or higher (247):
BBOX1, BMPR1A, TMEM45A, CCNE2, UBE2V2, CFH, ATP2B4, SYNM, HMGCS1, ALOX5AP, DKK1, ZIC1, SAP30BP, TBC1D30, IL7R, SH3GL2, RAP2A, PLEK, TPSAB1, SH3BGR, CCND2, ACOX2, ASPH, ZNF562, GAL,
MEIS2, BRINP3, CTSS, PMP2, INAVA, SRPX2, PDZD8, AOX1, NME5, LRRC15, DPYSL3, CTSG, UTP18, NES, MATN2, KRT23, CHD7, CYP11A1, RNF43, SLC44A4, MAN1C1, REEP5, BPHL, HAUS2, TCEAL2,
RHOBTB3, HMG20B, NR2F1, S100P, PIGB, IFI35, GBE1, IL6R, SCUBE2, TATDN2, NVL, GATM, MAP4K4, SLC27A2, TFPI2, PTPRZ1, PRKCA, ATP8B1, SOBP, HAL, SRPX, PUDP, KIF14, ADCY2, FABP7,
ROBO1, CTSC, ENO3, CALML5, CHL1, CHGB, CXCL12, GPM6B, CILP, RND2, CTSK, UPK1A, EPHX2, QPRT, AK4, P4HA1, CDC14B, STXBP2, SLITRK5, PLAT, ARMCX2, GSPT2, PLP1, AKAP12, VWA5A,
LCN2, THBS4, QPCT, SLC25A14, AZU1, ANK2, PITPNC1, C3, PDZK1IP1, COPS5, ASCL1, PUF60, NCAM1, GPX2, KLF9, MXRA5, IMPA1, DCN, BARD1, CYBB, FST, TOX3, POLR3G, CFAP298, CLGN,
GLDC, ALPK1, LRP8, SPINK1, CUEDC1, LRIF1, CTSO, STK10, SLC12A2, NDN, ID4, MRPL15, EREG, ACOX1, NRCAM, ARMCX3, S100A7, CYP39A1, HOXC10, REEP1, CNOT7, PFN2, NAV3, MRPS7, CIRBP,
GPRC5A, CRISP3, RRS1, ZNF160, KRT20, AMMECR1, ELANE, SERPINF1, TXNDC9, SPOCK2, JPT1, CXCL14, NOTCH2NLA, LYPLA1, MMP9, CYP17A1, NOP16, NSG1, INHBA, FCGBP, MRTO4, MICAL2, HNMT, ATP7A, PCP4,
TPSB2, SPART, TMX4, NQO2, PRAME, PON2, TSEN2, SLC4A4, PLXNC1, APOD, BICC1, DIPK1A, TNIK, MFAP3L, ATF5, CCL19, TASP1, PRKACB, NUP85, NPIPB3, ABAT, MLC1, AEBP1, ITM2C, NFATC3,
DCLK1, SOAT1, CORO2A, DHRS2, SRC, AGT, CX3CR1, ALOX5, KCNN2, WWC1, MBP, ZBTB20, ACTN1, FKBP9, ENPP1, CRYAB, ANXA6, ARPC1B, CYBA, DAB2, LONP2, SKAP2, ZBTB38, TPBG, SRM,
TENT5A, DDX21, AQP3, RUFY3, PIP, CYFIP2, TRIM14, BEX1, LYZ, COL11A1, SMC1A, CNPY3, CAST, DNAJC12, FERMT1, HOMER1, ALDH1A3, PDLIM3, KAT2B, MRPL58, PYCARD, TGFBR3

Down-regulated or lower (246):
ABHD4, ACKR3, ADA, ADAP1, ADGRF5, ADM, AK5, AKAP8L, AKR1C1, AKR1C3, ALDH1A1, AMOTL2, ANPEP, APBB2, APLP2, AQP1, AREG, ATF4, ATP8A1, AUTS2, B3GNT2, BAALC, BASP1, BCAT1, BCL2L2,
BCL3, BCL6, CAV1, CAV2, CAVIN2, CCNC, CCRL2, CD164, CD46, CD69, CD9, CDC42EP1, CDC42EP3, CDH13, CDH5, CDK18, CDK19, CEBPB, CERS2, CES1, CES2, CFTR, CHAC1, CHI3L1, CITED2,
CLDN5, CLDND1, CLEC2B, CLIC5, COL4A2, COL6A1, COXFA4, CPT1A, CRIM1, CRYBG1, CSF1, CSRP1, CTNND1, CTSE, CX3CL1, CXCL1, CXCL6, CYBRD1, DDIT4, DNAJB1, DNTT, DRAM1, DSG3, DTX4, DUSP11,
EFEMP1, EFHD1, EFNA1, EIF1B, EMP1, ENG, ENPP2, EPAS1, ETHE1, EXT1, F2RL1, FADS3, FKBP11, FLI1, FOSL2, FTH1, FZD6, G6PD, GAB2, GABRE, GABRP, GADD45B, GANAB, GLUL, GNAS,
GNLY, GSTP1, HBB, HEBP2, HLX, HMOX1, HSPA6, ICAM1, IFNGR1, IGFBP2, IL1R2, INHBB, IRF1, KCNJ2, KDR, KLF4, KLHL24, KRT14, LDB2, LGALS3, LGALS4, LMTK1, LPAR6, LPIN1, MAGED1,
MAPKAPK2, MARK4, MBD4, MCOLN1, MECOM, MEF2C, MEIS1, MEN1, MET, MEX3D, MFGE8, MICALL1, MPP1, MPZL2, MSLN, MT1E, MTUS1, MYO5C, NCF2, NFIL3, NMU, NOP53, NPEPL1, NPY, NRGN,
NSDHL, NUCB1, NUPR1, OLFML2A, OPHN1, OXA1L, PACSIN2, PAN2, PAX5, PCLAF, PGC, PI3, PIEZO1, PLAC8, PLD3, PLEKHO1, PLLP, PLXND1, PMEPA1, PODXL, PPL, PPP1R15A, PRDX6, PRF1, PROM1,
PRSS3, PSAP, RAB13, RABAC1, RAD23B, RAMP1, RAPGEF5, RASGRP1, RBM7, RGCC, RGS5, RMND5A, RNF167, RNF44, RPL29, RPS5, RPS6KA2, RSRP1, S100A14, SCD5, SDC2, SDC4, SDS, SERPINA1, SFTPB,
SFTPC, SFTPD, SH3GL3, SH3GLB2, SHB, SIDT2, SIK1, SLC12A7, SLC27A3, SLC2A3, SMAD7, SOX17, SPINK2, SPRY1, SPSB3, ST18, STC1, STC2, STX1A, TBX3, TCTA, TEK, TFPI, TGFBR2, TGIF1,
TGM2, TIE1, TKT, TM4SF1, TMBIM1, TPST2, TRAF5, TSC22D1, TSC22D3, TSPYL4, UBE2G1, UTRN, VNN1, VPS72, VSNL1, VWF, WFDC2, YPEL5, ZFP36L2, ZNF318, ZSCAN18
